Series Stepper Better Mutational GSE145852 1
Mus musculus, Enrichr library RNAseq Automatic GEO Signatures Mouse

Study: GSE145852
Set type: genes differentially expressed between conditions of a GEO RNA-seq study

Up-regulated or higher (250):
4833420G17Rik Abhd12b AC149090.1 Acadvl Ache Adamts6 Adgrg1 Aifm3 Aldh1a1 Aldh1l1 Aldh5a1 Aldh6a1 Aldh9a1 Amy1 Aox4 Ap3m1 Arhgef26 Arl8a Arxes2 Atf3 Atxn7 BC026585 BC030499 Bend6 Bex3
Bgn Bmp1 Brca2 Catspere2 Ccdc3 Ccdc39 Ccnl2 Cd38 Cd46 Cenatac Cep192 Chchd2 Chmp2a Chpt1 Cimip6 Cip2a Clk1 Clk4 Cmah Cmbl Cnot6 Coa5 Col16a1 Col27a1 Col3a1
Col5a1 Col6a3 Colgalt2 Coq10b Scp2 Cybrd1 Czib Dbi Decr1 Desi2 Dusp1 Dusp5 E2f6 Echs1 Edem1 Ednrb Egr2 Emp2 Eomes Epb41 Esco1 Exoc3l4 Fabp5 Fabp7 Fam167a
Fbxl22 Fgf1 Fkbp10 Fos Fosb Fosl2 Frmd6 Gabrg1 Gadd45b Gadd45g Gfap Gm14308 Gm14399 Gm15789 Gm21092 Gm21680 Gm5089 Gnai3 Gpr137c Gstz1 Hadh Hapln1 Hapstr1 Hars1 Hdhd5
Hibch Hmgcs2 Hnrnph1 Hsdl2 Hspb6 Hspb8 Ifrd1 Igip Il15ra IL1F9 Il1r1 Ints6l Irf9 Ist1 Itprid2 Jpt1 Junb Lhfpl5 Luc7l2 Lxn Map3k2 Map3k20 Mdm4 Med21 Mettl28
Mfge8 Mfn1 Mllt11 Mroh7 Mtfr1 Mybbp1a Mybpc1 Myh11 Myl1 Myo15a Myoc Nab1 Nebl Nipsnap1 Arc Nr4a1 Nr4a2 Nr4a3 Nrep Id3 P4ha3 Patj Pcgf6 Per1 Pex11a
Pfkfb2 Pgcka1 Phf14 Phf20l1 Phkb Pi16 Pisd Pisd-ps1 Pisd-ps2 Pnpo Polb Polq Ppp1cc Ppp2r1b Ppp4r3a Prkci Prkdc Prkx Prpf39 Prrx1 Ptpn2 Ptprz1 Pxn R3hdm4 Rab2a
Rab30 Rec8 Rem2 Rida Rnd3 Rnf114 Rnf138 Rnf217 Rnft1 Rsph10b Rufy2 S100b Scg5 Sec24a Serpina3n Sertad1 Sfi1 Skp2 Slc13a3 Slc14a1 Slc1a3 Slc20a2 Slc25a18 Slc25a36 Slc2a4
Slc30a9 Slc36a2 Slc39a12 Slc4a4 Slc4a7 Slc7a11 Smdt1 Snhg11 Sowahb Spata31f3 Srrm1 Srsf2 Stard4 Suclg2 Supt20 Swt1 Syt4 Taf1c Tet2 Tfdp2 Thbs4 Tial1 Tiparp Tlcd1 Tmem25
Tnc Tnfrsf12a Tnfrsf19 Tpm4 Trib1 Tspan3 Tsr2 Tubb2b Uba5 Ubn2 Uimc1 Upp2 Uspl1 Vbp1 Vmn2r84 Vwa1 Vwa7 Wsb1 Ypel4 Zbed4 Zc3h12c Zdhhc2 Zfp612 Zic1 Zkscan3

Down-regulated or lower (250):
Rtn1, Agap2, Egfl6, Ptgfrn, Stxbp1, Ncoa1, Asns, Crmp1, Map1lc3b, Ppp3r1, Slc6a17, Mapt, Septin8, Mrpl50, Svep1, Chrdl1, Marcksl1, Gpr26, Nfix, Bex2, Cobl, Dclk3, Grin1, Ttc19, Atf4,
Glg1, D430041D05Rik, Ube2d3, Fbxw11, Anks1b, Spata2, Ncald, Rapgef4, Sptbn2, Prkar1b, Dio2, Ube2f, Dlgap4, Atp2a2, Eps15, Ubald1, Cnih3, Kcnk2, Cacna1a, Oga, Robo1, Mfn2, Pcp4, Scube3, Ntsr2,
Atp1a1, Cdh2, Gpld1, Bok, Gnao1, Cdh6, Chd5, Myo18a, Arhgap32, Vxn, Cab39, Atp2b2, Dscam, Mtus2, Nr2c2, A830018L16Rik, Lmtk2, Pdzph1, Cacna1i, Heph, Kalrn, Lrp4, Cdc42bpb, Ap2a1, Fstl4,
Cacng3, Wscd2, Rorb, Prickle2, Cstf2t, Adar, Dock3, Ptprn2, Nol4, Dlgap2, Drosha, Sobp, Arrb1, Nudt3, Epm2aip1, Hs3st2, Celsr2, Mpdz, Tspyl5, Sat1, Gcnt4, Luzp2, Bex1, Btrc, Rab3b,
Ppp2r1a, Chrm3, Bzw1, Disp2, Plcb1, Gm15427, Scube1, Slc7a3, Cx3cl1, Tbl1x, Tram1l1, Eif4g3, Nwd2, Smarcd1, Rasgrp1, Pcdha11, Cmip, Unc13a, Clu, Cap2, Arf3, Pcsk9, Prkcb, Abr, Slc25a22,
Satb2, Gfra1, Rgmb, Gm3883, Large1, Pbxip1, Slit3, Rab7, Pde10a, Cds2, Tmem8b, Kif3c, Fbxo10, Sgip1, R3hdm2, Akap5, Tbr1, Sema6b, Khdrbs1, Zfp941, Maged1, Kif3b, Gdi2, Prkce, Phactr1,
Rlbp1, Lgi4, Asap1, Chac1, Gskip, Pnma8a, Tspyl4, Cacng2, Zfp365, Rap1gds1, Hspa4, Kif5a, Lrrtm3, Itpka, Slc12a5, Fgf13, Nucleolin, Cacul1, Entpd4, Got1, Rpap1, Snrpd3, Git1, Myt1l, Ywhag,
Cort, Scara3, Add1, Mmgt2, Pip4k2b, Hmg20a, Clstn2, Tmem132d, Rnf6, Fam217b, Gm10600, Rims1, Tgfbrap1, Stx1a, Brinp1, Yars1, Svop, Irak2, Cplx2, Nptxr, Nell2, Map3k10, Sema7a, Lingo1, Synj2,
Pld3, Spock1, Dgki, Hnrnpul2, Cbx6, Flrt1, Kcnh1, Pou6f1, S100a10, Prrt2, Map1a, Cpne4, Rab6b, Syngap1, Sez6l, Slc1a2, Osbp2, Mical2, Adcy5, Creld1, Dagla, Snrpd1, Gm5859, Ank3, Tenm3,
Apln, Rnf220, Grin2b, Adgrl1, Fam8a1, Gm13301, Prkcg, Mlh3, Slc8a2, Mef2c, Cadm1, Syt1, Rab3c, Zer1, Caprin1, Tmub2, Gars1, Kat7, Inf2, Plxnd1, Chtop, B230217C12Rik, Rab14, Slitrk5, Rptor
